Compound: cetirizine
Species: Homo sapiens
Database: DSigDB
Evidence: expression signature from Connectivity Map microarrays

Down in HL60 cells (1):
SLC16A3

Down in MCF7 cells (1):
SLC35E2A

Up in MCF7 cells (4):
ATM, GINS4, GNL3L, ZNF652

Down in PC3 cells (4):
- UTP18 (UTP18 small subunit processome component)
- EIF5B (eukaryotic translation initiation factor 5B)
- NUCKS1 (nuclear casein kinase and cyclin dependent kinase substrate 1)
- ANKRD12 (ankyrin repeat domain 12)
